Organism: Rattus norvegicus
Source: Enrichr library DrugMatrix
Set type: genes differentially expressed in rat or human cells and tissues after a compound
Resource: https://ntp.niehs.nih.gov/drugmatrix/

Up-regulated or higher (316):
Acaa2, Adnp, Adora3, Afg3l2, Akr1a1, Alpk3, Ankrd13c, Ankrd46, Anp32e, Anxa1, Apoc1, Apoe, Arf4, Arf5, Asic3, Asxl1, Atp5mc2, Atp5mc3, Atp5pb, Atp6ap2, Atp6v1f, Atrnl1, Baat, Banf1, Bckdhb,
Bola1, Bri3, Bsg, Btbd1, Bzw1, C18h18orf32, C1h11orf58, C1qbp, Calm2, Capn15, Cavin3, Cd63, Cd74, Cdipt, Churc1, Cisd1, Ckap5, Clns1a, Clp1, Cnksr2, Cnn3, Cnot10, Commd9, Cops4, Cops9,
Cort, Cox14, Cox7a2l, Cpne9, Cryzl1, Cspg5, Csrp1, Cstb, Ctdsp1, Ctxn1, Cul3, Cxxc5, Dapk1, Dbndd2, Dnajc15, Dnpep, Dot1l, Dynll1, Eef1b2, Eif2s1, Eif4a1, Eif4g2, Emc2, Emc3, Entpd4,
Faap24, Fabp7, Fam98a, Fbxo2, Fbxw11, Fez1, Fn3k, Gdi2, Ghdc, Gldc, Glod5, Gng13, Gpx8, Grpel1, Gsta2, Gsta3, Gstp1, Guk1, Habp4, Hand1, Hcfc1r1, Hmga2, Hnrnpk, Hopx, Hprt1,
Hrg, Hspe1, Htra1, Igfbp2, Inhbe, Ipo7, Itpa, Kctd1, Kctd6, Kgd4, Kifap3, Lamtor1, Lamtor3, Laptm4b, Large1, Ldha, Ldhal1, Ldhb, Lgi3, Lhfpl6, Lhpp, Limk1, Lmbrd1, LOC494529, Lsm14a,
Ltap1, Ly6h, Maf1, Mapk11, Marchf6, Mat2b, Mbd3, Mdh1, Med25, Micos10, Mmd2, Mmp2, Mrfap1, Mrpl17, Mrpl28, Mrpl42, Mrps24, Mrps25, Mrps33, Mrps35, Mrps5, Mrps7, Msl2, Msrb1, Mt3,
Mtarc2, Mxd4, Nap1l4, Naxe, Ncoa1, Ndrg4, Ndufa10l1, Ndufa5, Ndufb11, Ndufb5, Ndufb8, Ndufs7, Nedd8, Nek7, Nlgn2, Nme1, Nme2, Nme3, Nomo1, Npc2, Npy, Nrep, Pacc1, Papss1, Pcmtd2,
Pcsk1n, Pdlim4, Pecr, Penk, Pfdn1, Pfdn5, Pgam1, Phb2, Phpt1, Pianp, Pip5k1c, Pitpnb, Plk2, Polr2g, Pop5, Popdc2, Ppa1, Ppp1r3c, Ppp2r1b, Ppp4r3a, Prap1, Prdx2, Psma4, Psma6, Psmb10,
Psmb3, Psmb7, Psmc1, Ptgds, Pttg1ip, Purg, Rab11a, Rab24, Rai14, Rap1gap, Rapgef5, Rarres2, RGD1561181, RGD1563521, RGD1564906, Rgs2, Rheb, Rhoc, Rhot1, Rims1, Rnasek, Rpl10, Rpl10a, Rpl12, Rpl23,
Rpl39, Rpl6, Rps10, Rps11, Rps15, Rps19, Rps20, Rps3a, Rps6, Rpsa, Rrp7a, Rtl8a, S100a13, S100a16, S100b, Sars1, Scg5, Scn1b, Scn4a, Sdhb, Sdhd, Sec11a, Selenow, Serpini1, Serpini2,
Sf3b2, Shfl, Slc12a2, Slc12a5, Slc25a33, Slc48a1, Smim14, Snrnp27, Snrpel1, Snx3, Sod1, Sparc, Sptlc1, Srsf11, Stmn1, Stmp1, Stx6, Sub1, Syngr3, Syt4, Tacr1, Tbca, Thap3, Timm10, Tmed7,
Tmem147, Tmem256, Tmem38a, Tmem50a, Tmem50b, Tmem59l, Tppp3, Tprg1l, Tpt1, Trappc1, Trappc13, Trappc2, Trappc2l, Trim35, Trir, Tsen34, Ttc1, Ttc19, Ttyh3, Tubb4b, Txn1, Txnip, Tyrobp, Uba2, Ube2b,
Ube2v2, Ufsp2, Vim, Vps29, Vps51, Vsnl1, Wbp2, Wdr12, Wdr13, Wipi1, Wscd1, Wtap, Zeb1, Zfp330, Zmat2, Zwint

Down-regulated or lower (284):
Cyp51, Tyro3, Selenof, Eif5b-ps1, Pde10a, Ccr5, Pgk1, Hspa8, Nfib, Smad5, Mycbp2, Hmgcs1, Spetex2gl1, Ccng1, Grk2, Vdac2, Apoo, Aqp4, Ibsp, Zc3h15-ps3, Stmn2, Uso1, Nptn, Rasl10b, Lzts1,
Mbp, Fmnl1, Ube2g1, Rasa1, Klf7, Rabep1, Ahdc1, Yars1, Etv5, Sert1, LOC689601, Wsb2, Hk1, Ywhah, Rab11fip5, Prph, Sirt2, Uchl1, Ank2, Cdh13, Qki, Syt17, Scoc, Mobp, Rpl29,
Atp13a2, Necap1, Ywhag, Sptbn2, Kcnb1, Gria2, Ncdn, Pi4ka, Fabp2, Mtpn, Gap43, Sdcbp, Hp1bp3, Cox7b, Thra, Clta, Tuba1b, Nell2, Atp6v0e2, Ndufs6, Ywhae, Plcg1, Vps4a, Gripap1, Tpsb2,
Klc1, Pgm2l1, Apba2, Atp2b1, Alcam, Zfp638, Ptpra, Kcnq3, Dlgap4, Psmd2, Stx1b, Rps6kl1, Lamp1, Prrt1, Hrk, Sparcl1, Top1, Slc6a8, Ndfip1, Serp1, Spns1, Mapk14, Ddn, Sfxn5, Pdia3,
Slc17a7, Srsf5, Fth1, Plp1, Abca2, Ppp1r9b, Ppp2cb, Gabbr1, Ewsr1, Slc4a4, Slc6a18, Src, Rock2, Camk2b, Rtn4, Atp5mf, Tceal9, Selenop, Ina, Hnrnpa1, Fam237a, Gpr37l1, Alas1, Secisbp2l, Tcf4,
Tgoln2, Nrbp2, L1cam, Dync1li2, Trak2, Trio, Bsn, Myo9b, Abtb2, Clu, Psmb4, Nsf, Csde1, Puf60, Plcxd3, Plcb1, Cnp, Rgs4, Tsc22d1, Impact, Tsc2, Olig1, Galnt16, Hmgb1, Cx3cl1,
Bach1, Akap11, Chst2, Strn4, Rbm39, Fads1, Baiap2, Negr1, Zfp180, Rab6b, Cxcl12, Clcn1, Swi5, Spop, Cpd, Tspyl4, Rapgef4, Dus1l, Arhgap44, Nnat, Nrsn1, Epha5, Hypk, Itm2c, Ttyh1,
Rtn1, Sult2a2, Trim2, Ran, Mapk8ip1, Sst, Amfr, Ttc7b, Ptn, Elfn2, Prelid1, Grm3, Sptbn1, Id2, Ubqln1, Arl8b, Cldnd1, Snw1, Prmt2, Uqcrh, Shank3, Tollip, Pcdh19, Snap91, Vdac3,
LOC690109, Gnao1, Cplx2, Stau2, Hal, Gpm6a, Rfx7, Btbd3, Tnks2, Zcchc7, Tubb2a, Dync1i2, Nsmf, Mapk1, Tmcc2, Coa5, Mapk10, Syncrip, Cacna2d1, Coprs, Gabrb3, Cfl1, Syt11, Notch1, Acta2,
Apc, Chd3, Camk2n1, Ctbp1, Fyttd1, Zbtb7a, Slc25a4, Cldn11, Pum2, Rps8, Fam107a, Sc5d, Atp1b1, Ppp3ca, Plpp3, Ppm1b, Nrbp1, Mllt6, Ppp2r5e, Smap2, Nudt4, Pts, Arpc1a, Lrrc7, Map1b,
Map1a, Hspa5, Adra2b, Gnb1, Gpm6b, Dnaaf9, Cltc, Ip6k1, Rps7-ps20, Prkar1a, Glul, Map2k5, Ncoa3, Nap1l1, Slc30a9, Ndufb10, Os9, Ddx6, Uqcrc2, Scd2, Pfkm, Gja1, Nudt3, Klc2, Ppp1cb,
Klf9, Spag9, Enpp2, Pnp, Ptprn2, Aldoc, Chgb, Marcks, Pex2

Set: Paroxetine-104 mg/kg in Water-Rat-Brain-5d
